Organism: Homo sapiens
Source: Enrichr library LINCS L1000 Chem Pert Consensus Sigs
Set type: genes differentially expressed after treatment with a drug or compound
Resource: https://maayanlab.cloud/sigcom-lincs/#/Download

Up-regulated or higher (248):
ABHD10, ACAT1, ACSL1, ACVR1B, ADA2, ADARB1, ALDH1A1, ALPL, AMD1, ANGPT1, ANPEP, AQP3, AQP9, ARHGAP15, ARHGAP44, ARHGDIB, ARL6IP5, ARMCX2, ATP1B3, ATP6V1D, AZGP1, BBOX1, BST2, C5AR1, CAPG,
CAVIN3, CCDC92, CCL18, CD14, CD1D, CD3D, CD48, CD52, CD93, CDC42EP3, CEBPD, CLDN8, COL4A3, CPM, CRYBG1, CSTA, CTSZ, CX3CL1, CYP4B1, CYTIP, DDX3Y, DEFB1, DLK1, DMD, DNAJA1,
DPYD, DRAM1, DUSP1, ECHDC3, EFHC2, EFNA1, EIF1AY, EMCN, EOGT, F13A1, FABP7, FBXL5, FCHSD2, FGG, FKBP5, FLI1, FOLR1, FXYD2, GADD45B, GALNT14, GIMAP6, GNAS, GPX7, GSTK1, HCLS1,
HLA-DQA1, HLF, HSP90AA1, ICAM2, ICOS, ID1, ID3, IDH3A, IFI16, IFITM2, IFITM3, IKZF1, IL1R2, IL27RA, ITPR1, JADE2, JCHAIN, JPT1, KCNJ8, KCTD12, KDM5D, KLF2, KRT14, KRT15, KRT19,
KRT5, KRT6A, KRT7, LDOC1, LTA4H, LTF, LXN, MAGEA3, MAOB, MCOLN1, MICAL2, MPZL2, MRPL15, MRPS7, MS4A4A, MSLN, MT1E, MT1H, MT1HL1, MYD88, MYH10, MZB1, NDUFS2, NETO2, NFE2,
NFKBIA, NNMT, NOL11, NOL3, NR1H2, NT5DC2, NXN, OPN3, OSBPL11, OXA1L, P2RX5, PALMD, PDLIM1, PDZD2, PELI1, PHYH, PLCB1, PLCL1, PLEKHJ1, PLIN3, PLK2, PLXNA2, POLE2, PON3, POSTN,
PPFIBP2, PPP1R3C, PRKAG2, PRPF4, PVALB, RARRES1, REEP5, RGCC, RGS4, RHOB, RIOX2, RIPOR2, RNASE6, RNF14, RPS4Y1, RRAS2, RRP8, RSL1D1, S100A10, S100A2, S100A7, S100A8, S100A9, SAMHD1, SDC1,
SELL, SERPINA1, SERPINF1, SERPING1, SFTPA2, SFTPB, SFTPC, SFTPD, SGK1, SH3TC1, SIDT2, SIK1, SLC15A2, SLC16A5, SLC2A3, SLC31A2, SLC3A1, SLC47A1, SLC5A6, SLC6A14, SMCO4, SNX10, SOAT1, SOSTDC1, SOX11,
SP100, SP140L, SPR, ST3GAL6, TACC1, TACSTD2, TAGLN, TARBP1, TAX1BP3, TBC1D9, TFPI, TGM2, THAP11, THY1, TIAM1, TLK2, TLR4, TLR5, TMCC1, TMEM131L, TMEM243, TNFSF10, TNS1, TOR3A, TOR4A,
TP53I3, TPM4, TPPP3, TRAPPC3, TRIM22, TRIM29, TSC22D3, TSPYL5, TUBB6, TUBD1, UFC1, UMPS, UQCRC2, USP13, USP3, VAMP8, VCAN, VTCN1, ZBED2, ZFP36L2, ZNF185, ZNF331, ZNF512B

Down-regulated or lower (244):
SPON2, LHFPL6, NOVA1, TFF2, TM4SF4, OPHN1, BMP2, NLGN4X, RAMP1, PPP2R5E, KHDRBS3, TFPI2, BIK, GDI1, NTS, BASP1, STC1, DUOX2, ADAMTS5, NRN1, PLAT, CEACAM5, POLD4, IL13RA2, ITGAV,
SERPINE2, COL14A1, CTBP2, GTF2IRD1, NQO1, VEGFA, DMTF1, PBX1, NPIPA1, SERPINA5, PKD1, AP1S2, HOMER1, CXCL5, NR0B1, MATN2, ASNS, SPINK1, KLF5, PTGES, SYT1, GCLC, FBXW12, PTCH1, MRPS16,
S100B, DST, MID1, NPC1, LYPD1, DNAJC12, SCG5, S100P, NECTIN3, MAP7, SORD, TUBB2B, ARAP2, ESRP1, PRG2, FOXG1, TWIST1, PDGFA, CEMIP, NR1D2, TBCB, NTRK2, AKR1B10, PROCR, COMP,
HMOX1, PTP4A2, TENT5A, CPD, PSAT1, LRP4, GEM, MOXD1, BTG1, LRP12, INA, ZNF160, BAG2, SLC12A2, LGALS4, EGLN3, PFN2, CLIP2, PTPRD, TOX3, BIN1, SRC, CLGN, RNF167, ATP6AP2,
FZD5, TBC1D8, PTPRN2, PLCB3, STX1A, IFRD1, MUC5AC, PLA2G2A, SCD5, CDH17, CASP2, PJA2, CREB3L1, MMP12, F3, NCAM1, RELB, HMGCS2, CHST1, TFF3, LTBP4, MYRF, CYP3A5, WNT5A, AADAC,
PTGS2, ATP2B1, THBS4, ACKR3, TFF1, TGFBI, UBR4, GALNT7, CST7, KDM3A, SLC75A1, SFRP4, HBB, HSPA6, MSX1, CXADR, CYP1A1, FERMT1, ARPP19, SST, IER3, PLOD2, TUBB2A, GJA1, CYP24A1,
TNFAIP6, AKR1C2, RAP2A, MTHFD2, AKR1C1, CRMP1, CYBA, MUC13, DCLK1, PFKFB3, HDAC1, PCSK1, IGFBP3, MMD, PDIA4, CLC, SMAD3, IGFBP5, MMP10, TPD52, GPM6B, GRIA2, WDTC1, DLC1, OLFM4,
MARCKS, KRT20, FA2H, SOD3, SLC4A7, PLEKHM1, UCHL1, SPRY2, SLC30A1, TCN1, CXCL8, APOD, TESC, TSPAN8, MLC1, TMPRSS4, EPHB2, ARHGEF2, PIGT, GCLM, ESR1, ANXA10, TSPAN13, POPDC3, BCAT1,
HDAC9, PTPRZ1, CXCL1, AP2B1, REG3A, SPINK4, AKR1C3, MBP, IGFBP2, SLC2A1, GAREM1, SEC61G, GPX2, TBX3, GPNMB, ADAM28, LCN2, TXNDC9, VCAM1, NKX2-2, CXCL6, ENPP1, CX3CR1, REG1B, LIF,
UGT8, ABCA2, DUSP4, TPBG, FCGBP, SELENOP, BPHL, CXCL3, LPAR1, SLC7A11, FOSL1, INSM1, REG1A, BEX1, XPO7, ASCL1, PIR, FBN2, MMP3

Gene list: Isoflupredone-Acetate
